Organism: Homo sapiens
Source: Enrichr library LINCS L1000 Chem Pert
Set type: genes differentially expressed after treatment with a drug or compound
Resource: https://clue.io/

Up-regulated or higher (136):
- FOLR1 (folate receptor alpha)
- PIK3IP1 (phosphoinositide-3-kinase interacting protein 1)
- ADIRF (adipogenesis regulatory factor)
- GABARAPL1 (GABA type A receptor associated protein like 1)
- MMP7 (matrix metallopeptidase 7)
- PAM (peptidylglycine alpha-amidating monooxygenase)
- AHNAK2 (AHNAK nucleoprotein 2)
- IDH1 (isocitrate dehydrogenase (NADP(+)) 1)
- RTN3 (reticulon 3)
- NUPR1 (nuclear protein 1, transcriptional regulator)
- TRIM29 (tripartite motif containing 29)
- VTCN1 (V-set domain containing T cell activation inhibitor 1)
- RIPOR2 (RHO family interacting cell polarization regulator 2)
- TCEAL4 (transcription elongation factor A like 4)
- MAF (MAF bZIP transcription factor)
- OSR2 (odd-skipped related transciption factor 2)
- AHNAK (AHNAK nucleoprotein)
- ITGAV (integrin subunit alpha V)
- DNAJB2 (DnaJ heat shock protein family (Hsp40) member B2)
- ARL6IP5 (ARF like GTPase 6 interacting protein 5)
- VAT1 (vesicle amine transport 1)
- STK38 (serine/threonine kinase 38)
- TENT5A (terminal nucleotidyltransferase 5A)
- TRIM22 (tripartite motif containing 22)
- ZBTB16 (zinc finger and BTB domain containing 16)
- H2BC5 (H2B clustered histone 5)
- FABP3 (fatty acid binding protein 3)
- HCAR3 (hydroxycarboxylic acid receptor 3)
- HBB (hemoglobin subunit beta)
- KRT13 (keratin 13)
- ANXA4 (annexin A4)
- CYP4B1 (cytochrome P450 family 4 subfamily B member 1)
- MTSS1 (MTSS I-BAR domain containing 1)
- SYNE2 (spectrin repeat containing nuclear envelope protein 2)
- NDRG1 (N-myc downstream regulated 1)
- CFD (complement factor D)
- F13A1 (coagulation factor XIII A chain)
- BCL6 (BCL6 transcription repressor)
- APOL1 (apolipoprotein L1)
- TTC9 (tetratricopeptide repeat domain 9)
- PPL (periplakin)
- HMOX1 (heme oxygenase 1)
- CBLB (Cbl proto-oncogene B)
- CD47 (CD47 molecule)
- SAT1 (spermidine/spermine N1-acetyltransferase 1)
- IGFBP3 (insulin like growth factor binding protein 3)
- CARMIL1 (capping protein regulator and myosin 1 linker 1)
- KRT4 (keratin 4)
- TSC22D3 (TSC22 domain family member 3)
- GLUL (glutamate-ammonia ligase)
- SLC6A14 (solute carrier family 6 member 14)
- SPINT1 (serine peptidase inhibitor, Kunitz type 1)
- IFITM1 (interferon induced transmembrane protein 1)
- ISG15 (ISG15 ubiquitin like modifier)
- ORAI3 (ORAI calcium release-activated calcium modulator 3)
- CD59 (CD59 molecule (CD59 blood group))
- RAB5B (RAB5B, member RAS oncogene family)
- SLC34A2 (solute carrier family 34 member 2)
- TPM2 (tropomyosin 2)
- C1RL (complement C1r subcomponent like)
- BTG1 (BTG anti-proliferation factor 1)
- PIK3C2B (phosphatidylinositol-4-phosphate 3-kinase catalytic subunit type 2 beta)
- TFPI (tissue factor pathway inhibitor)
- TPM1 (tropomyosin 1)
- SERPINA3 (serpin family A member 3)
- CFB (complement factor B)
- COL1A1 (collagen type I alpha 1 chain)
- MFAP5 (microfibril associated protein 5)
- FHL1 (four and a half LIM domains 1)
- CYB5A (cytochrome b5 type A)
- MYL9 (myosin light chain 9)
- HIGD2A (HIG1 hypoxia inducible domain family member 2A)
- SLC2A5 (solute carrier family 2 member 5)
- MME (membrane metalloendopeptidase)
- DEPP1 (DEPP autophagy regulator 1)
- ACKR3 (atypical chemokine receptor 3)
- PDZK1IP1 (PDZK1 interacting protein 1)
- RARRES1 (retinoic acid receptor responder 1)
- CAPN1 (calpain 1)
- AOPEP (aminopeptidase O (putative))
- RETREG1 (reticulophagy regulator 1)
- ATP2B4 (ATPase plasma membrane Ca2+ transporting 4)
- WFDC2 (WAP four-disulfide core domain 2)
- MXRA5 (matrix remodeling associated 5)
- HLA-DQA1 (major histocompatibility complex, class II, DQ alpha 1)
- DCN (decorin)
- ITGAM (integrin subunit alpha M)
- JUP (junction plakoglobin)
- SLC16A7 (solute carrier family 16 member 7)
- DRAM1 (DNA damage regulated autophagy modulator 1)
- OPTN (optineurin)
- GSN (gelsolin)
- PBXIP1 (PBX homeobox interacting protein 1)
- SULF1 (sulfatase 1)
- FOSL2 (FOS like 2, AP-1 transcription factor subunit)
- SCGB1A1 (secretoglobin family 1A member 1)
- CTSD (cathepsin D)
- PTGES (prostaglandin E synthase)
- SLC1A1 (solute carrier family 1 member 1)
- FBLN1 (fibulin 1)
- CDR2L (cerebellar degeneration related protein 2 like)
- RASSF2 (Ras association domain family member 2)
- H2AC6 (H2A clustered histone 6)
- SOD2 (superoxide dismutase 2)
- MATN2 (matrilin 2)
- SCNN1A (sodium channel epithelial 1 subunit alpha)
- DEFB1 (defensin beta 1)
- SCARB1 (scavenger receptor class B member 1)
- C1R (complement C1r)
- TXNIP (thioredoxin interacting protein)
- HSPB8 (heat shock protein family B (small) member 8)
- BLVRB (biliverdin reductase B)
- HCFC1R1 (host cell factor C1 regulator 1)
- DDR1 (discoidin domain receptor tyrosine kinase 1)
- GPX3 (glutathione peroxidase 3)
- TNS1 (tensin 1)
- MUC1 (mucin 1, cell surface associated)
- LCN2 (lipocalin 2)
- PTGS1 (prostaglandin-endoperoxide synthase 1)
- NNT (nicotinamide nucleotide transhydrogenase)
- SULT1A1 (sulfotransferase family 1A member 1)
- FILIP1L (filamin A interacting protein 1 like)
- TM7SF2 (transmembrane 7 superfamily member 2)
- SH3YL1 (SH3 and SYLF domain containing 1)
- HLA-B (major histocompatibility complex, class I, B)
- CYB5R1 (cytochrome b5 reductase 1)
- VAMP8 (vesicle associated membrane protein 8)
- C3 (complement C3)
- YPEL5 (yippee like 5)
- PYCARD (PYD and CARD domain containing)
- LAMP2 (lysosome associated membrane protein 2)
- PNRC1 (proline rich nuclear receptor coactivator 1)
- GM2A (ganglioside GM2 activator)
- CLU (clusterin)
- S100A4 (S100 calcium binding protein A4)
- ZIC1 (Zic family zinc finger 1)

Down-regulated or lower (173):
ANP32B, ANP32E, ANPEP, APOBEC3B, AREG, ASF1B, ASPM, ATAD2, AURKA, AURKB, BIRC5, BRCA1, BUB1, CCN1, CCNA2, CCNB1, CCNB2, CCND1, CCNF, CDC20, CDC25A, CDC25B, CDC45, CDC6, CDCA3,
CDCA8, CDK1, CDKN3, CENPA, CENPF, CENPN, CENPU, CEP55, CKS1B, CKS2, CSE1L, DBF4, DCK, DEPDC1, DKK1, DLC1, DLGAP5, DOCK4, DONSON, DTL, DUSP2, DUSP4, DUSP5, DUSP6, EGR1,
EGR2, EGR3, EIF4EBP1, ESPL1, EXO1, EXOSC9, EZH2, FABP5, FANCG, FANCI, FEN1, FKBP11, FOSL1, FOXM1, GAL, GINS1, GINS2, GTSE1, H4C3, HJURP, HMGA2, HMGB2, HMMR, IER3, IGKC,
IL13RA2, ITGB5, KIF11, KIF14, KIF15, KIF18B, KIF20A, KIF23, KIF4A, LAMP5, LBR, LIG1, LMNB1, MAD2L1, MALL, MCM10, MCM2, MCM3, MCM4, MCM5, MCM6, MCM7, MELK, MKI67, MSH6,
MYBL2, NAV3, NCAPG, NCAPG2, NCAPH, NDC80, NEIL3, NEK2, NETO2, NPY, NUSAP1, PBK, PCLAF, PCNA, PDE4B, PHGDH, PHLDA1, PHLDA2, PIMREG, PLK1, PLK4, PNP, POLE2, PRC1, PRIM1,
PRSS3, PSAT1, PTTG1, RACGAP1, RANBP1, RFC2, RFC3, RFC4, RFC5, RFWD3, RRM1, RRM2, SCGB2A2, SERPINE2, SHCBP1, SLC20A1, SMC4, SNRPB, SPAG5, SPC25, SPP1, SPRY2, SRM, SRSF6, STEAP1,
STMN1, SUV39H1, TACC3, TFF3, TIPIN, TMEM97, TMPO, TOP2A, TPX2, TRBC1, TRIP13, TSPAN8, TTK, TUBB4B, TYMS, UBE2C, UBE2S, UPP1, USP1, VRK1, YKT6, ZWILCH, ZWINT

Set: LJP006 MCF10A 24H-PD-0325901-3.33
